Gene set: Eudesmic-Acid
Species: Homo sapiens
Database: Enrichr library LINCS L1000 Chem Pert Consensus Sigs
Set type: genes differentially expressed after treatment with a drug or compound
Resource: https://maayanlab.cloud/sigcom-lincs/#/Download

Up-regulated or higher (243):
ABCC4 ABHD14A ADA ADD3 ADH5 AIM2 ALG8 ANAPC15 ANXA3 AQP8 ARHGAP15 ARHGDIB ATP8A1 BBOX1 BCL11A BTG3 BTN3A2 C3 CA12 CA2 CA4 CASP10 CCL2 CCL8 CCNB1
CCNB2 CCND2 CCNE1 CCNG1 CD40 CD48 CD74 CDA CDCA4 CEACAM1 CELF1 CES3 CHI3L1 CHL1 CHODL CKS2 CLCA1 CLDN8 CLIC4 CLNS1A CLTB CNN2 CNOT4 CRTC3 CSRP1
CTBP2 CTSS CXCL10 CYBA DDX60 DEPTOR DOK5 DPM3 EFEMP1 EIF3M EIF5 ENDOD1 EPHB2 ERAP2 EXOSC4 F2RL1 FNBP1 FNDC3A FOLR1 GALC GBP1 GPM6B GUCA2A HACD3 HERC5
HERC6 HLA-DOB HMG20B HOPX HOXB6 HOXB7 HOXD1 HSD17B8 ICAM2 IFI16 IFI27 IFIH1 IFIT1 IFIT3 IFITM1 IKZF1 IRF4 ISG15 ITGA4 JCHAIN KCNJ2 KIF20A KLF13 KLK7 KLK8
KRT7 KRT81 LCN2 LDHB LEF1 LGALS1 LGALS3 LGALS3BP LGR4 LRRN3 LTBP1 LTF LXN MAMLD1 MAP3K5 MAP7 MAPK10 MARCKS MBOAT7 MCTP2 MFSD12 MKNK2 MLLT3 MOK MRPL24
MRPL3 MRPS2 MS4A12 MT1E MUC16 MX1 MYBL1 MYL9 MYOF MZB1 NARS2 NCAPD2 NDNF NDUFB6 NID2 NINJ2 NLRP2 NPRL2 NR2F2 NR3C2 NSG1 NUDT9 NUP133 NVL P2RX5
PAEP PARP2 PBK PCK1 PELI1 PEX3 PFKM PHIP PIM2 PIP4K2A PLA2G12A PLAAT4 PLAT PLAU PLCL2 PLEKHM1 PLXNC1 PMEL PNMA8A POU2AF1 PRDX2 PRKD3 PSMB9 PSRC1 PTCH1
PTGER4 PUDP QPRT RAP2B RASGRP1 RASGRP3 REEP5 RESF1 RFX5 RHOBTB3 RPL36 RPP38 RPS4Y1 RSAD2 RTP4 RUNX3 S100A6 SCGB1D2 SGK1 SHCBP1 SLC1A3 SLC26A2 SLC26A3 SLC27A3 SLC39A8
SLC46A3 SLPI SNAI2 SORL1 SOSTDC1 SPON1 SPRY1 SST ST6GAL1 ST6GALNAC2 ST6GALNAC5 STAP1 STK17A STUB1 STX3 TCTN1 TECPR2 TENT5A TGFBR2 THAP11 THAP12 TLE1 TMEM126B TNFRSF17 TNFSF10
TNFSF4 TRANK1 TUT4 TYRP1 UCP2 UGT2B15 UGT2B17 UGT2B28 UVRAG VTCN1 WASHC4 WIPI1 WT1 WWC3 XPNPEP1 ZDHHC6 ZG16 ZNF593

Down-regulated or lower (244):
ACADVL, ACKR1, ACKR3, ACOT9, ACSL1, ACTA1, ACTC1, ADH1B, ADIPOQ, ADIRF, AGT, AKR1C1, AKR1C2, AKR1C3, ALDH1A1, ANO1, ANXA5, AOPEP, APLP2, AQP1, ARHGEF2, ARNT2, ASNS, ASPN, ATP6V0E2,
ATP9A, BCAT1, BCL6, BEX1, BSDC1, BTG1, C5AR1, CAPN6, CAV1, CCN2, CD36, CD44, CD52, CD9, CDK9, CEBPB, CES1, CFD, CFP, CHAC1, CHFR, CHIC2, CHRDL1, CLEC3B, CLU,
COL6A3, COPS7A, COX6C, COX7A1, COXFA4L2, CPT1A, CRIP1, CRIP2, CRY1, CST3, CSTA, CXCL13, CXCL3, CYB5A, CYP1B1, DACH1, DBI, DDIT3, DDIT4, DES, DLD, DLX2, DMAC2L, DNAJB4, DPYSL2,
DST, DYNLT3, E2F2, ECM1, EGR3, EIF2S3, ENPP2, ENPP4, EPS8, EPS8L2, F5, FABP4, FABP5, FASN, FBLN2, FBP1, FGR, FHL1, FXYD6, FZD10, G0S2, G6PD, GABARAPL1, GBE1, GEM,
GNG4, GPC4, GPR183, GPX2, GREM1, HAT1, HBB, HBEGF, HIVEP1, HMGA1, HMOX1, HNMT, HSPA1A, HSPB7, ID1, ID4, IFRD1, IGFBP3, IMPA2, INHBE, INSM1, ITIH5, JARID2, KCNE4, KCTD5,
KLF11, KLF4, LHFPL6, LIMCH1, LMNA, LRP1, LYZ, MAFB, MANSC1, MAOA, MARCKSL1, MCOLN1, MLF1, MMP10, MMP19, MNAT1, MS4A6A, MTCL1, MUC5AC, MYBPC1, MYH2, NAP1L3, NDRG2, NEBL, NEFH,
NPIPA1, NQO1, NTS, PAN2, PBX1, PBX3, PCMTD2, PCP4, PDLIM5, PENK, PER2, PGC, PHKA1, PHLDA1, PIM1, PKP1, PLCB1, PLCB3, PLCB4, PLPP3, PLS3, PPP1R15A, PPP1R3C, PROM1, PSAP,
PSAT1, PSCA, PTGS2, RAD23B, RBP4, RCAN1, RGS2, RNF41, ROBO1, RTN1, RUBCNL, S100P, SAT1, SCD, SCML1, SCPEP1, SEC61G, SEMA5A, SERPINB2, SERPINF1, SH3BP4, SH3TC1, SLC29A1, SLC38A1, SLC7A1,
SLC7A11, SLC7A5, SMCO4, SMPDL3A, SNRNP40, SOX9, SPOCK1, SPRR3, SQLE, SSB, STC2, STK39, TAGLN2, TBC1D8, TCN1, TENM1, TFAP2A, THBS4, TIMP4, TJP2, TLR4, TM4SF1, TMC5, TMEM268, TMSB15A,
TMX4, TNFRSF11B, TOM1L1, TOX3, TPD52L2, TSC22D3, TSPAN13, TUBB6, TUFT1, TXNDC9, UCHL1, USP7, VDAC1, VEGFA, VOPP1, VWF, WIF1, XBP1, YBX3
